Organism: Homo sapiens
Source: Harmonizome dataset NIBR DRUG-seq U2OS MoA Box Gene Expression Profiles
Set type: drug perturbation
Association: gene-drug perturbation associations by differential expression of gene following drug perturbation
Measurement: gene expression by RNA-seq

Increased expression (22):
ATP5MF, RNF181, FAU, RPL19, TMSB10, RPS17, SF3B6, UBA52, RPL31, UQCRQ, COX5A, MYL12B, NBEAL1, PFDN5, S100A10, NDUFB6, COX6C, ELOB, NDUFB9, MALSU1, NDUFB11, CREG1

Decreased expression (6):
- VPS72 (vacuolar protein sorting 72 homolog)
- PKM (pyruvate kinase M1/2)
- EIF4G1 (eukaryotic translation initiation factor 4 gamma 1)
- TLN1 (talin 1)
- TRIM28 (tripartite motif containing 28)
- SEPTIN5 (septin 5)

Gene set: AA-31-NO26_0.01uM
Dose=0.01uM, Carbamazepine, Sodium Channel Blockers targeting SCN5A, SCN10A (Novartis, 2554)
Link: https://pubchem.ncbi.nlm.nih.gov/compound/2554
